Organism: Homo sapiens
Source: Harmonizome dataset CMAP Signatures of Differentially Expressed Genes for Small Molecules
Set type: small molecule perturbation
Association: gene-small molecule associations by differential expression of gene following small molecule perturbation
Measurement: gene expression by microarray

Increased expression (98):
ADH1B, AKAP8L, ANKH, APOC4, ATP6V1G2, BCL2L10, BICDL1, C1QTNF3, C2CD2L, CADM1, CAMK2B, CCKBR, CD7, CDC14B, CEACAM5, CNTN1, CPN2, CTRC, CYP2W1, DBNDD1, DOK2, DSCR4, EDNRA, EHD2, EIF3F,
ELOA2, FAS, FRMD1, FUT3, GDPD3, GH1, GLP1R, GPX3, GRB7, GRM7, GUCY1A2, HABP2, HBB, HPSE2, ICOSLG, IQCC, IRF4, ITGB3, ITGB8, KCNF1, KCNIP2, KLHL25, LEFTY2, LMNA, LOC1720,
MEOX2, MIOS, MLLT3, MSX2, MUC5AC, MYH2, NCOR2, NF1, NPHS2, NR4A2, NRIP3, NRXN3, NTRK2, PART1, PBX1, PCDHB17P, PDE12, PHF3, PHF8, PIGR, PLA2G5, PPARA, PRB3, PTGS1, RALGPS1,
RFPL3S, RGS4, RIF1, RPLP2, RRN3P1, SLC16A4, SLCO1A2, SLIT3, SMARCA2, SP1, SPATA2L, STAB1, TAS2R16, TBX5, TFCP2L1, TRAF3IP3, TRPM8, TSPY1, TTC12, UCP1, VPS13A, ZNF235, ZNF79

Decreased expression (99):
- CLUHP3 (CLUH pseudogene 3)
- PDE8B (phosphodiesterase 8B)
- KIFC3 (kinesin family member C3)
- TSPAN2 (tetraspanin 2)
- CD82 (CD82 molecule)
- PLBD1 (phospholipase B domain containing 1)
- MFSD11 (major facilitator superfamily domain containing 11)
- TAGLN3 (transgelin 3)
- MAP3K7CL (MAP3K7 C-terminal like)
- SLC29A2 (solute carrier family 29 member 2)
- BMP15 (bone morphogenetic protein 15)
- ATP1A3 (ATPase Na+/K+ transporting subunit alpha 3)
- ANKZF1 (ankyrin repeat and zinc finger peptidyl tRNA hydrolase 1)
- FLCN (folliculin)
- ANP32A-IT1 (ANP32A intronic transcript 1)
- RELB (RELB proto-oncogene, NF-kB subunit)
- DSPP (dentin sialophosphoprotein)
- CNN1 (calponin 1)
- KLHL28 (kelch like family member 28)
- CHRNA9 (cholinergic receptor nicotinic alpha 9 subunit)
- ACE (angiotensin I converting enzyme)
- GABBR1 (gamma-aminobutyric acid type B receptor subunit 1)
- TUBA4B (tubulin alpha 4b)
- GRTP1 (growth hormone regulated TBC protein 1)
- KCNMB3 (potassium calcium-activated channel subfamily M regulatory beta subunit 3)
- NPVF (neuropeptide VF precursor)
- EYA3 (EYA transcriptional coactivator and phosphatase 3)
- MXRA8 (matrix remodeling associated 8)
- ZNF268 (zinc finger protein 268)
- KLF1 (KLF transcription factor 1)
- FBXO31 (F-box protein 31)
- SLC18A2 (solute carrier family 18 member A2)
- CNTFR (ciliary neurotrophic factor receptor)
- ZIC3 (Zic family zinc finger 3)
- VWA1 (von Willebrand factor A domain containing 1)
- AKAP5 (A-kinase anchoring protein 5)
- IL22 (interleukin 22)
- MYLIP (myosin regulatory light chain interacting protein)
- LRRC2 (leucine rich repeat containing 2)
- ALG12 (ALG12 alpha-1,6-mannosyltransferase)
- IBA57 (iron-sulfur cluster assembly factor IBA57)
- LOXL3 (lysyl oxidase like 3)
- PRICKLE3 (prickle planar cell polarity protein 3)
- LIME1 (Lck interacting transmembrane adaptor 1)
- NOTCH1 (notch receptor 1)
- TAS2R10 (taste 2 receptor member 10)
- CNGB3 (cyclic nucleotide gated channel subunit beta 3)
- APBB3 (amyloid beta precursor protein binding family B member 3)
- DNAJA4 (DnaJ heat shock protein family (Hsp40) member A4)
- NT5M (5',3'-nucleotidase, mitochondrial)
- ALDH3A1 (aldehyde dehydrogenase 3 family member A1)
- RPS17P5 (ribosomal protein S17 pseudogene 5)
- CD70 (CD70 molecule)
- THSD4 (thrombospondin type 1 domain containing 4)
- PSORS1C1 (psoriasis susceptibility 1 candidate 1)
- C3AR1 (complement C3a receptor 1)
- ZMAT4 (zinc finger matrin-type 4)
- KIAA0319L (KIAA0319 like)
- PCDHA5 (protocadherin alpha 5)
- HYMAI (hydatidiform mole associated and imprinted)
- PTPN7 (protein tyrosine phosphatase non-receptor type 7)
- LRP4 (LDL receptor related protein 4)
- MRPL41 (mitochondrial ribosomal protein L41)
- ZNF219 (zinc finger protein 219)
- GTF2H2B (general transcription factor IIH subunit 2B (pseudogene))
- NGF (nerve growth factor)
- KLC2 (kinesin light chain 2)
- ZNF768 (zinc finger protein 768)
- LMTK1 (lemur tail kinase 1)
- OXCT2 (3-oxoacid CoA-transferase 2)
- H3C7 (H3 clustered histone 7)
- MMP9 (matrix metallopeptidase 9)
- RPL10L (ribosomal protein L10 like)
- LY86 (lymphocyte antigen 86)
- ASAP1-IT1 (ASAP1 intronic transcript 1)
- FBRS (fibrosin)
- WDR62 (WD repeat domain 62)
- LIFR (LIF receptor subunit alpha)
- RARRES2 (retinoic acid receptor responder 2)
- SLC9A2 (solute carrier family 9 member A2)
- ZNF528 (zinc finger protein 528)
- OR2F1 (olfactory receptor family 2 subfamily F member 1)
- SIX3 (SIX homeobox 3)
- EPN1 (epsin 1)
- IL18R1 (interleukin 18 receptor 1)
- SCGB2A1 (secretoglobin family 2A member 1)
- S100A3 (S100 calcium binding protein A3)
- PCDHGA10 (protocadherin gamma subfamily A, 10)
- PRSS22 (serine protease 22)
- ATG10 (autophagy related 10)
- RTL10 (retrotransposon Gag like 10)
- HOXC4 (homeobox C4)
- AMH (anti-Mullerian hormone)
- OR1D2 (olfactory receptor family 1 subfamily D member 2)
- TBC1D8B (TBC1 domain family member 8B)
- TCEAL2 (transcription elongation factor A like 2)
- ELP6 (elongator acetyltransferase complex subunit 6)
- ARRB2 (arrestin beta 2)
- SLC4A3 (solute carrier family 4 member 3)

Gene list: 4-hydroxyphenazone-4095
